Gene list: tamoxifen-2212
Species: Homo sapiens
Database: Harmonizome dataset CMAP Signatures of Differentially Expressed Genes for Small Molecules
Set type: small molecule perturbation
Association: gene-small molecule associations by differential expression of gene following small molecule perturbation
Measurement: gene expression by microarray

Increased expression (99):
AHNAK, ATF3, ATP8A2, BHLHE40, BIRC3, CCDC106, CCNG2, CDK19, CGA, CLEC4A, CRTC1, CYP4B1, DDIT3, DDIT4, DGCR2, DGKQ, DLX2, DNAJB9, DOK4, DUSP1, DUSP10, EFNA1, EFNB3, EGR1, FBXW10B,
FLJ11292, FOS, GADD45A, GEM, H1-6, H2AC8, H2BC11, H2BC17, H3C2, H4C8, HBEGF, HOXB2, HSPB6, ICAM1, IER2, IFIT1, IL23A, IL32, INHBE, IRF1, ISG20, JUN, KANSL1L, KLF10, KLF2,
KLF6, KLHL24, LHFPL2, LTB, MAFF, MAPRE3, MT1F, MT1H, MT1X, MT2A, NIPAL3, NR4A1, NR4A3, NUDC, NUPR1, OGDHL, PCDHA5, PLEKHF1, PLXNB3, POU3F4, PPIP5K1, PPP1R15A, PPP2R1B, PSD3, PTPN21,
RABGAP1L, RCAN1, RELB, RND1, RPLP2, RREB1, RUNX1, S100A8, SH3BP2, SLC24A1, SLC67A1-AS, SLC7A11, SPIB, SPRY4, TBC1D2, TCF12, TENT5C, TG, TGFB2, TNFAIP3, TNFRSF11B, ZNF165, ZNF222, ZNF419

Decreased expression (100):
- BCL11B (BCL11 transcription factor B)
- IL17RA (interleukin 17 receptor A)
- SLIT2 (slit guidance ligand 2)
- TRPV6 (transient receptor potential cation channel subfamily V member 6)
- KLK5 (kallikrein related peptidase 5)
- PRSS23 (serine protease 23)
- DYRK3 (dual specificity tyrosine phosphorylation regulated kinase 3)
- USP18 (ubiquitin specific peptidase 18)
- KCNN2 (potassium calcium-activated channel subfamily N member 2)
- THNSL2 (threonine synthase like 2)
- IL4R (interleukin 4 receptor)
- RAB30 (RAB30, member RAS oncogene family)
- DUSP13B (dual specificity phosphatase 13B)
- STARD3 (StAR related lipid transfer domain containing 3)
- XYLT2 (xylosyltransferase 2)
- NECAB3 (N-terminal EF-hand calcium binding protein 3)
- CXCL12 (C-X-C motif chemokine ligand 12)
- FOXC1 (forkhead box C1)
- NPY1R (neuropeptide Y receptor Y1)
- POMT2 (protein O-mannosyltransferase 2)
- SUZ12P1 (SUZ12 pseudogene 1)
- RAB3IL1 (RAB3A interacting protein like 1)
- GTF2H3 (general transcription factor IIH subunit 3)
- ETAA1 (ETAA1 activator of ATR kinase)
- RPL23AP32 (ribosomal protein L23a pseudogene 32)
- MFSD11 (major facilitator superfamily domain containing 11)
- CYP26A1 (cytochrome P450 family 26 subfamily A member 1)
- CD3D (CD3 delta subunit of T-cell receptor complex)
- ZNF280D (zinc finger protein 280D)
- DIP2A (DIP2 acetate--CoA ligase A)
- C5AR2 (complement C5a receptor 2)
- TLCD3A (TLC domain containing 3A)
- PGP (phosphoglycolate phosphatase)
- FGD1 (FYVE, RhoGEF and PH domain containing 1)
- PIK3R2 (phosphoinositide-3-kinase regulatory subunit 2)
- CA2 (carbonic anhydrase 2)
- GSTM5 (glutathione S-transferase mu 5)
- CD302 (CD302 molecule)
- SLC9A2 (solute carrier family 9 member A2)
- SPACA9 (sperm acrosome associated 9)
- TYW2 (tRNA wybutosine-synthesizing protein 2)
- OPN3 (opsin 3)
- GATA4 (GATA binding protein 4)
- PDZK1 (PDZ domain containing 1)
- MSMB (microseminoprotein beta)
- MBTD1 (mbt domain containing 1)
- CAMK1 (calcium/calmodulin dependent protein kinase I)
- TMPRSS3 (transmembrane serine protease 3)
- ZNF480 (zinc finger protein 480)
- LRP2 (LDL receptor related protein 2)
- MOCS3 (molybdenum cofactor synthesis 3)
- ZNF205 (zinc finger protein 205)
- SLC47A1 (solute carrier family 47 member 1)
- KRT15 (keratin 15)
- EXO5 (exonuclease 5)
- SOX3 (SRY-box transcription factor 3)
- ACADSB (acyl-CoA dehydrogenase short/branched chain)
- PADI1 (peptidyl arginine deiminase 1)
- LIME1 (Lck interacting transmembrane adaptor 1)
- SNAPC2 (small nuclear RNA activating complex polypeptide 2)
- GNG4 (G protein subunit gamma 4)
- HOXC8 (homeobox C8)
- PRRG2 (proline rich and Gla domain 2)
- RCAN3 (regulator of calcineurin 3)
- CCDC85C (coiled-coil domain containing 85C)
- SKI (SKI proto-oncogene)
- LSM14B (LSM family member 14B)
- H3C6 (H3 clustered histone 6)
- XRCC3 (X-ray repair cross complementing 3)
- IRF2BP1 (interferon regulatory factor 2 binding protein 1)
- SLC22A4 (solute carrier family 22 member 4)
- SPINK4 (serine peptidase inhibitor Kazal type 4)
- ZMAT5 (zinc finger matrin-type 5)
- WDR91 (WD repeat domain 91)
- LRIG1 (leucine rich repeats and immunoglobulin like domains 1)
- SIX1 (SIX homeobox 1)
- IGFBP4 (insulin like growth factor binding protein 4)
- NPY5R (neuropeptide Y receptor Y5)
- GNG7 (G protein subunit gamma 7)
- DENND2B (DENN domain containing 2B)
- SPRYD7 (SPRY domain containing 7)
- CISH (cytokine inducible SH2 containing protein)
- RPUSD2 (RNA pseudouridine synthase domain containing 2)
- XDH (xanthine dehydrogenase)
- URB2 (URB2 ribosome biogenesis homolog)
- SLC2A8 (solute carrier family 2 member 8)
- CRY2 (cryptochrome circadian regulator 2)
- DGAT1 (diacylglycerol O-acyltransferase 1)
- RBL1 (RB transcriptional corepressor like 1)
- ALG12 (ALG12 alpha-1,6-mannosyltransferase)
- TNS2 (tensin 2)
- ERCC3 (ERCC excision repair 3, TFIIH core complex helicase subunit)
- EFNA3 (ephrin A3)
- CILK1 (ciliogenesis associated kinase 1)
- CDKN2D (cyclin dependent kinase inhibitor 2D)
- TEDC2 (tubulin epsilon and delta complex 2)
- ELSPBP1 (epididymal sperm binding protein 1)
- COCH (cochlin)
- ZNF721 (zinc finger protein 721)
- NPFFR1 (neuropeptide FF receptor 1)
